Organism: Mus musculus
Source: Enrichr library RNAseq Automatic GEO Signatures Mouse
Set type: genes differentially expressed between conditions of a GEO RNA-seq study

Up-regulated or higher (250):
9930111J21Rik2, Abca8b, Abca9, Actb, Adam10, Adamts12, Adcy7, Akap12, Akap5, Akr1c14, Anln, Anxa3, Apaf1, Apln, Aplnr, Arhgap18, Arhgap30, Arhgap32, Armcx3, Aspn, BC023105, BC028528, Bcl6b, Blk, Brca1,
Cald1, Cav2, Ccnd1, Cd109, Cd34, Cd38, Cd55, Cd83, Cd84, Cd9, Cd93, Cdk1, Cdk6, Cep55, Ces2e, Cgnl1, Chek2, Cip2a, Ckap2l, Clec4n, Clspn, Cmtm6, Col14a1, Col15a1, Col3a1,
Col4a1, Col4a3, Col4a4, Col5a1, Col5a2, Col6a2, Col6a3, Col8a1, Coro1c, Cotl1, Cpne1, Crip1, Csrp2, Cxcl16, Cxcl9, Dab2, Dbn1, Dclk1, Ddr2, Dock4, Dok4, Dpysl2, Dusp6, Ect2, Efr3b,
Egr1, Emp1, Epb41l2, Ets1, F2r, Fabp5, Fam111a, Fbn1, Fcgr2b, Fcrl2, Fscn1, Fstl1, Gas2l3, Gas7, Gask1b, Gbp9, Gimap4, Gimap6, Gnb4, Gng12, Golim4, Gpc6, Gsap, Gtse1, Heyl,
Hspa13, Ift122, Igf1, Igsf10, Il2rg, Irf8, Itga1, Itgb6, Itih5, Itpkb, Itpr2, Itpripl2, Kctd12, Kctd12b, Kctd17, Kdelr3, Kdr, Kif18b, Kif20a, Mpp1, Kif23, Kif4, Kifc1, Kit, Kitl,
Klhl4, Knl1, Knstrn, Kntc1, Lacc1, Lhfpl2, Lilrb4a, Lilrb4b, Loxl2, Lrrc55, Lsp1, Lum, Lyn, Maged2, Map1b, Marcks, Marcksl1, Meox1, Mest, Micall2, Mki67, Mmp2, Mob1a, Mpp3, Ms4a7,
Mxra7, Mycn, Myef2, Myh10, Myo1b, Myo1e, Myo6, Nav3, Ncapg, Nes, Neurl3, Nin, Nostrin, Nrarp, Nrep, Nrp1, Nrp2, Nsd2, Nucb2, Oaf, Papln, Pcdh12, Pcdh17, Pdia3, Pea15a,
Phldb2, Pilra, Pla1a, Plekhg1, Plekho2, Plk2, Plk3, Plxnd1, Postn, Ppic, Prcp, Prdm1, Prnd, Ptbp3, Ptprc, Ptpre, Rab31, Rab8b, Racgap1, Rad51ap1, Rap1b, Rasgrp3, Rflnb, Rnf144a, Rnf24,
Rpl10, Rrm2, S1pr3, Scai, Sele, Sema4c, Sema6d, Serpinb8, Sh3bgrl, Sinhcaf, Slc15a3, Slc16a13, Slc26a2, Smc4, Sox7, Sparc, Spc25, St8sia4, Stard4, Tcf4, Tfrc, Tgfbr1, Tmed8, Tmem123, Tmem273,
Tmsb4x, Tmtc2, Tnf, Tnfaip3, Tnfaip8l1, Top2a, Lcp1, Tpm3, Tpm4, Tram2, Trim59, Trp53i11, Tspan13, Tspan15, Tspan18, Tspan2, Ttyh2, Tuba1a, Twf1, Unc5b, Vash1, Vcan, Wsb1, Zbtb46, Zmynd15

Down-regulated or lower (250):
Rnf166, Pgap6, Pcx, Pex39, Macrod1, Trip10, Fhod3, Dcaf11, Bbs2, Egln2, Gm20605, Adamtsl4, Gcdh, Des, Idh2, Pcnt, Ndufb8, Bola1, Adrm1, Eif3c, Ntn1, Gm7666, Lrg1, Ppp1r37, Amy1,
Cited2, Ptgds, Map1lc3b, Romo1, Sod1, Fmo2, Ndufv1, Ehd4, Herpud1, Acox1, Sphk2, Polr2e, Art3, Comt, Card19, S100a9, Ppp5c, Dhrs11, Wipf3, Inmt, Gm7329, C4b, Slc25a34, Cdpf1, Fxyd1,
Fbp2, Pink1, Klf15, Psmd4, Fry, Flcn, Cnksr3, Mast2, Washc1, Mcrip2, Ndrg2, Nr1h2, Retsat, Obscn, Mylk3, Tfdp2, Myh6, Sptb, Acss1, Cbx7, Sema3b, Arl6ip4, Zfp775, Trim54, Clptm1,
Glul, Clpx, Tgm2, Akt1s1, Sgcg, Pdk2, Ddrgk1, Rsph3b, Sik3, Mgst3, Adcy6, Gm6293, Cirbp, Prkag1, Nnt, Plcd3, Tango2, Crebrf, Mrpl38, Pex16, Idh3g, Lrrc10, Rbm24, Myh14, Dmwd,
Cdkl1, Atg13, Bloc1s1, Fem1a, Fth1, Rnf114, Plin5, Bckdha, Twf2, Polr2i, Gm8116, Mapk1ip1, Fbxo31, Slc3a2, Rhd, Fxr2, Plscr2, Dhrs4, Pde4dip, Slco3a1, Cp, Ndufa7, Myom2, Cox4i1, Tle5,
Clpp, Aco2, Calcoco1, Kcnj11, Tcta, Sgca, Rasa4, Aldh7a1, Cdc42bpg, Aldh4a1, Tns1, Tmem164, Lzts2, Pim3, Med16, Bnip3, Mknk2, Tcf23, Lamb2, Tcp11l2, Aldh2, Ndufs7, Coro6, Acot1, Nfkbib,
Dpep1, Cnksr1, Retreg1, Lama5, Psmb10, Ccrl2, Prxl2b, Pik3ip1, Cacna1s, Pxmp2, Ech1, Vwa8, Gtpbp6, Stard10, Efnb3, Gfra1, Crat, Eci1, Doc2g, Foxo3, Osmr, Corin, Cox6a2, Rabac1, Adhfe1,
Pkp4, Spock2, Gadd45b, Phyhd1, Rpl3l, Ybx1, Fdft1, Pnpla2, Gm2574, Srebf1, Atp5f1b, Abcb8, Crbn, Psmc1, Nudc, Snta1, Aldoa, Art1, Cox10, Nub1, Dctn6, Iscu, Sbk1, Mybpc3, Mxi1,
Gm5138, Selenbp1, Ppl, Ablim1, Shld1, Mgrn1, mt-Co3, Tacc2, Sesn1, Hsd17b10, Med25, Drap1, Hacl2, Apbb1, Nomo1, Dmpk, Abhd16a, Mlycd, Ptp4a3, Pnpla7, Hdac5, Art5, Gabarapl1, Myzap, Xdh,
Ptp4a1, Ly6c1, Slc27a1, Rbm38, Wnk2, Galt, Slc4a3, Pccb, Wdr45, Tom1, Kcnj12, Pkp2, Slc25a28, A530016L24Rik, Ppp1r13l, Plin3, Cpt1b, Mrpl2, Il11ra1, Lvrn, Penk, Ctsf, Tmem259, Eif4ebp1, Gstm1

Set: Seq Determining Mrnas Cachexia GSE130704 1
Study: GSE130704
